Set: Raltitrexed_NCI-H596
Species: Homo sapiens
Database: Harmonizome dataset Tahoe Therapeutics Tahoe 100M Perturbation Atlas
Description: Raltitrexed perturbation in NCI-H596 cell line (Tahoe Therapeutics)
Set type: drug perturbation
Association: gene-drug perturbation associations by differential expression of gene following drug perturbation
Measurement: gene expression by RNA-seq

Increased expression (93):
- AKAP12 (A-kinase anchoring protein 12)
- EMP1 (epithelial membrane protein 1)
- FAT1 (FAT atypical cadherin 1)
- INHBA (inhibin subunit beta A)
- MMP1 (matrix metallopeptidase 1)
- DSCAM (DS cell adhesion molecule)
- HMGA2 (high mobility group AT-hook 2)
- FN1 (fibronectin 1)
- NALF1 (NALCN channel auxiliary factor 1)
- NIPBL (NIPBL cohesin loading factor)
- CDH11 (cadherin 11)
- PDE3A (phosphodiesterase 3A)
- FBXO11 (F-box protein 11)
- TENM1 (teneurin transmembrane protein 1)
- RUNX1 (RUNX family transcription factor 1)
- ARB2A (ARB2 cotranscriptional regulator A)
- YWHAZ (tyrosine 3-monooxygenase/tryptophan 5-monooxygenase activation protein zeta)
- SPOCK1 (SPARC (osteonectin), cwcv and kazal like domains proteoglycan 1)
- PDE10A (phosphodiesterase 10A)
- DENND1A (DENN domain containing 1A)
- EGFR (epidermal growth factor receptor)
- CTNNB1 (catenin beta 1)
- DST (dystonin)
- MACF1 (microtubule actin crosslinking factor 1)
- BIRC6 (baculoviral IAP repeat containing 6)
- SGIP1 (SH3GL interacting endocytic adaptor 1)
- MYO10 (myosin X)
- SMYD3 (SET and MYND domain containing 3)
- TXNIP (thioredoxin interacting protein)
- PRRC2C (proline rich coiled-coil 2C)
- LIMCH1 (LIM and calponin homology domains 1)
- DOCK5 (dedicator of cytokinesis 5)
- GNPDA1 (glucosamine-6-phosphate deaminase 1)
- KMT2C (lysine methyltransferase 2C)
- POLR2A (RNA polymerase II subunit A)
- USP34 (ubiquitin specific peptidase 34)
- MYH9 (myosin heavy chain 9)
- COL6A3 (collagen type VI alpha 3 chain)
- NFAT5 (nuclear factor of activated T cells 5)
- EIF1 (eukaryotic translation initiation factor 1)
- RORA (RAR related orphan receptor A)
- CD55 (CD55 molecule (Cromer blood group))
- MYCBP2 (MYC binding protein 2)
- RTN4 (reticulon 4)
- NAMPT (nicotinamide phosphoribosyltransferase)
- HSP90AB1 (heat shock protein 90 alpha family class B member 1)
- GOLGA4 (golgin A4)
- ADAMTS6 (ADAM metallopeptidase with thrombospondin type 1 motif 6)
- SETD5 (SET domain containing 5)
- ADAM10 (ADAM metallopeptidase domain 10)
- WAC (WW domain containing adaptor with coiled-coil)
- EFNA5 (ephrin A5)
- ZBTB20 (zinc finger and BTB domain containing 20)
- ASCC3 (activating signal cointegrator 1 complex subunit 3)
- RABGEF1 (RAB guanine nucleotide exchange factor 1)
- RBPJ (recombination signal binding protein for immunoglobulin kappa J region)
- MMAB (metabolism of cobalamin associated B)
- JARID2 (jumonji and AT-rich interaction domain containing 2)
- EEF2 (eukaryotic translation elongation factor 2)
- ASH1L (ASH1 like histone lysine methyltransferase)
- KTN1 (kinectin 1)
- PLOD2 (procollagen-lysine,2-oxoglutarate 5-dioxygenase 2)
- P4HA1 (prolyl 4-hydroxylase subunit alpha 1)
- IGFBP3 (insulin like growth factor binding protein 3)
- ZC3HAV1 (zinc finger CCCH-type containing, antiviral 1)
- PITPNC1 (phosphatidylinositol transfer protein cytoplasmic 1)
- RAD51B (RAD51 paralog B)
- NDRG1 (N-myc downstream regulated 1)
- GRB10 (growth factor receptor bound protein 10)
- ZFAND3 (zinc finger AN1-type containing 3)
- ANO6 (anoctamin 6)
- HNRNPC (heterogeneous nuclear ribonucleoprotein C)
- ZNF292 (zinc finger protein 292)
- SEMA3A (semaphorin 3A)
- FMN1 (formin 1)
- ASPH (aspartate beta-hydroxylase)
- ELL2 (elongation factor for RNA polymerase II 2)
- YAP1 (Yes1 associated transcriptional regulator)
- SBF2 (SET binding factor 2)
- AGAP1 (ArfGAP with GTPase domain, ankyrin repeat and PH domain 1)
- RLF (RLF zinc finger)
- HNRNPA2B1 (heterogeneous nuclear ribonucleoprotein A2/B1)
- ARID1B (AT-rich interaction domain 1B)
- FAM13A (family with sequence similarity 13 member A)
- DLG1 (discs large MAGUK scaffold protein 1)
- STC1 (stanniocalcin 1)
- TBC1D22A (TBC1 domain family member 22A)
- NRG3 (neuregulin 3)
- TMTC2 (transmembrane O-mannosyltransferase targeting cadherins 2)
- CXCL8 (C-X-C motif chemokine ligand 8)
- ARHGEF12 (Rho guanine nucleotide exchange factor 12)
- TPM4 (tropomyosin 4)
- PABPC1 (poly(A) binding protein cytoplasmic 1)

Decreased expression (100):
- GAPDH (glyceraldehyde-3-phosphate dehydrogenase)
- VIM (vimentin)
- IGF2 (insulin like growth factor 2)
- MT2A (metallothionein 2A)
- HSP90B1 (heat shock protein 90 beta family member 1)
- TMSB10 (thymosin beta 10)
- HSP90AA1 (heat shock protein 90 alpha family class A member 1)
- PTMA (prothymosin alpha)
- RPS8 (ribosomal protein S8)
- EXT1 (exostosin glycosyltransferase 1)
- RPL23 (ribosomal protein L23)
- GBE1 (1,4-alpha-glucan branching enzyme 1)
- TPT1 (tumor protein, translationally-controlled 1)
- PSD3 (pleckstrin and Sec7 domain containing 3)
- HERC4 (HECT and RLD domain containing E3 ubiquitin protein ligase 4)
- RIGI (RNA sensor RIG-I)
- RPLP1 (ribosomal protein lateral stalk subunit P1)
- RPLP0 (ribosomal protein lateral stalk subunit P0)
- MYO1E (myosin IE)
- NAP1L1 (nucleosome assembly protein 1 like 1)
- PARD3 (par-3 family cell polarity regulator)
- HSPA5 (heat shock protein family A (Hsp70) member 5)
- RNF213 (ring finger protein 213)
- VCL (vinculin)
- CCNI (cyclin I)
- TAS2R14 (taste 2 receptor member 14)
- SLC2A3 (solute carrier family 2 member 3)
- TRIO (trio Rho guanine nucleotide exchange factor)
- CDH13 (cadherin 13)
- NAV2 (neuron navigator 2)
- RPS25 (ribosomal protein S25)
- RPS12 (ribosomal protein S12)
- MBD5 (methyl-CpG binding domain protein 5)
- RPL11 (ribosomal protein L11)
- PRKCA (protein kinase C alpha)
- MAML2 (mastermind like transcriptional coactivator 2)
- RPL12 (ribosomal protein L12)
- HNRNPH1 (heterogeneous nuclear ribonucleoprotein H1)
- PLCB1 (phospholipase C beta 1)
- FNDC3B (fibronectin type III domain containing 3B)
- ERO1A (endoplasmic reticulum oxidoreductase 1 alpha)
- PTPRG (protein tyrosine phosphatase receptor type G)
- B2M (beta-2-microglobulin)
- SIPA1L3 (signal induced proliferation associated 1 like 3)
- ROBO2 (roundabout guidance receptor 2)
- NUP58 (nucleoporin 58)
- ENO1 (enolase 1)
- CNKSR3 (CNKSR family member 3)
- ITGB1 (integrin subunit beta 1)
- PKM (pyruvate kinase M1/2)
- LMO7 (LIM domain 7)
- SQSTM1 (sequestosome 1)
- UBC (ubiquitin C)
- RPL34 (ribosomal protein L34)
- ACTN4 (actinin alpha 4)
- ANKRD28 (ankyrin repeat domain 28)
- TPI1 (triosephosphate isomerase 1)
- RAB10 (RAB10, member RAS oncogene family)
- GPC6 (glypican 6)
- RPS3 (ribosomal protein S3)
- NABP1 (nucleic acid binding protein 1)
- ACTG1 (actin gamma 1)
- NFIA (nuclear factor I A)
- COL5A1 (collagen type V alpha 1 chain)
- JMJD1C (jumonji domain containing 1C)
- LAMB3 (laminin subunit beta 3)
- ANXA2 (annexin A2)
- TENM3 (teneurin transmembrane protein 3)
- LUC7L3 (LUC7 like 3 pre-mRNA splicing factor)
- CALM1 (calmodulin 1)
- COL5A2 (collagen type V alpha 2 chain)
- PTK2 (protein tyrosine kinase 2)
- ERRFI1 (ERBB receptor feedback inhibitor 1)
- PGK1 (phosphoglycerate kinase 1)
- RPL31 (ribosomal protein L31)
- PTPRM (protein tyrosine phosphatase receptor type M)
- NUCKS1 (nuclear casein kinase and cyclin dependent kinase substrate 1)
- FLNB (filamin B)
- RBM25 (RNA binding motif protein 25)
- CAMKMT (calmodulin-lysine N-methyltransferase)
- SAMD4A (sterile alpha motif domain containing 4A)
- ZSWIM6 (zinc finger SWIM-type containing 6)
- RPL35A (ribosomal protein L35a)
- RPS6 (ribosomal protein S6)
- DIAPH2 (diaphanous related formin 2)
- RPS19 (ribosomal protein S19)
- SYNE2 (spectrin repeat containing nuclear envelope protein 2)
- SPAG9 (sperm associated antigen 9)
- LDHA (lactate dehydrogenase A)
- BTAF1 (B-TFIID TATA-box binding protein associated factor 1)
- POTEF (POTE ankyrin domain family member F)
- SLC38A2 (solute carrier family 38 member 2)
- HIVEP2 (HIVEP zinc finger 2)
- ANKRD11 (ankyrin repeat domain 11)
- RPL37A (ribosomal protein L37a)
- ITPR2 (inositol 1,4,5-trisphosphate receptor type 2)
- PDE4D (phosphodiesterase 4D)
- ARHGAP12 (Rho GTPase activating protein 12)
- RPL26 (ribosomal protein L26)
- RPS27A (ribosomal protein S27a)
